# CPC015 ASC 24H-gw 7647-10.0

Organism: Homo sapiens
Source: Enrichr library LINCS L1000 Chem Pert
Set type: genes differentially expressed after treatment with a drug or compound
Resource: https://clue.io/

Up-regulated or higher (186):
ABHD2, ACOX2, ACOX3, ACTL8, ADAMTS8, AFM, AGK, AIF1, AKAP8, AKR1A1, AMELY, ANXA2P1, ANXA2P2, AP2S1, APEH, APOA1, ARHGAP11A, ARID1A, ARID4B, ARL2BP, ARPC4, ASMTL, ATG3, ATP1A1, ATP5PO,
ATP6V1E1, B3GALT2, BAIAP2, BCL2L1, BDH1, BEND5, BNC2, BRAP, C6orf62, CACNB1, CALM1, CALU, CAND1, CAND2, CANT1, CAPZA2, CAT, CCNC, CD40, CD44, CD47, CDC14B, CDC42BPA, CDC45, CDH4,
CEP135, CHCHD7, CHD3, CHML, CKLF, CLEC4A, CLN5, CLN8, CLPP, COPS7A, COQ8A, CRB1, CREBBP, CREBZF, CRLF3, CTRB2, CYP20A1, CYP2A7, CYP4A11, DCT, DCTD, DCUN1D4, DNAH9, DNAJA2, DOCK9,
DR1, DUOX2, EDA2R, EDN1, ELK1, ELL, ENPP1, EPB41L1, EPCIP, EPHA7, ERAP1, EVL, FAM184A, FAM234B, FGFR2, FOXD2, FUT9, FZD1, GABRA6, GAPDH, GCAT, GLO1, GLUD1, GNA11, GOLM1,
GRK5, GRM8, GSK3A, HDGFL3, HERPUD1, HFE, HNRNPH2, HSPA8, HYMAI, IER3, IER3IP1, IFNA2, IGF1R, ISL1, ITFG2, ITGA2, ITGB5, KCNC3, KCNF1, KCNJ12, KCNJ5, KCNS3, KCTD5, KRT34, LIG3,
M6PR, MBNL2, MEIS3P1, MIS18A, MRFAP1L1, MRM1, MSX1, MYO1F, NEDD4L, NEK3, NFIB, NFX1, NOX4, NOX5, NPC1, NPEPL1, OSM, OTOF, PAN2, PFKL, PIK3C3, POLR2L, POU3F3, PPARD, PPP2R5E,
PRDX3, PRDX4, PROS1, PSMF1, PTPN14, RAB3GAP2, RAD50, RASGRF1, REEP4, RFXANK, RNASEH1, RPA1, RREB1, RRP12, RXYLT1, S100A13, SERPINA6, SLC17A7, SLC35A1, SLC6A12, SOX11, SPAG4, SPAG7, SYK, TMEM230,
TSKU, UBTD1, VASP, VAT1, WIPF2, WNT7A, WSB2, XBP1, YWHAE, ZBTB35, ZNF274

Down-regulated or lower (125):
- CRCP (CGRP receptor component)
- POLR1HASP (POLR1H antisense, pseudogene)
- CYLD (CYLD lysine 63 deubiquitinase)
- TADA3 (transcriptional adaptor 3)
- EFHC2 (EF-hand domain containing 2)
- ADRB3 (adrenoceptor beta 3)
- TANC2 (tetratricopeptide repeat, ankyrin repeat and coiled-coil containing 2)
- P4HB (prolyl 4-hydroxylase subunit beta)
- FOXC2 (forkhead box C2)
- ZNF84 (zinc finger protein 84)
- DBP (D-box binding PAR bZIP transcription factor)
- TRAM2 (translocation associated membrane protein 2)
- HCG4B (HLA complex group 4B)
- AP5Z1 (adaptor related protein complex 5 subunit zeta 1)
- THRA (thyroid hormone receptor alpha)
- DLAT (dihydrolipoamide S-acetyltransferase)
- ADAM17 (ADAM metallopeptidase domain 17)
- BCL10 (BCL10 immune signaling adaptor)
- EVA1B (eva-1 homolog B)
- TMEM74B (transmembrane protein 74B)
- CYP1A1 (cytochrome P450 family 1 subfamily A member 1)
- ASGR2 (asialoglycoprotein receptor 2)
- AKT3 (AKT serine/threonine kinase 3)
- ZNF839 (zinc finger protein 839)
- C1GALT1 (core 1 synthase, glycoprotein-N-acetylgalactosamine 3-beta-galactosyltransferase 1)
- JPT2 (Jupiter microtubule associated homolog 2)
- BRD4 (bromodomain containing 4)
- OR10J1 (olfactory receptor family 10 subfamily J member 1)
- SLC27A3 (solute carrier family 27 member 3)
- DGCR6L (DiGeorge syndrome critical region gene 6 like)
- TDRD3 (tudor domain containing 3)
- ITPK1 (inositol-tetrakisphosphate 1-kinase)
- FBP2 (fructose-bisphosphatase 2)
- MAGOHB (mago homolog B, exon junction complex subunit)
- TSC22D3 (TSC22 domain family member 3)
- RNF34 (ring finger protein 34)
- CD84 (CD84 molecule)
- CPD (carboxypeptidase D)
- ASAP3 (ArfGAP with SH3 domain, ankyrin repeat and PH domain 3)
- ANKRA2 (ankyrin repeat family A member 2)
- DARS1 (aspartyl-tRNA synthetase 1)
- ZNF821 (zinc finger protein 821)
- FAM120A (family with sequence similarity 120 member A)
- GUF1 (GTP binding elongation factor GUF1)
- PRDX6 (peroxiredoxin 6)
- RADX (RPA1 related single stranded DNA binding protein, X-linked)
- BLCAP (BLCAP apoptosis inducing factor)
- TBC1D1 (TBC1 domain family member 1)
- PSMC6 (proteasome 26S subunit, ATPase 6)
- TCAF1 (TRPM8 channel associated factor 1)
- BCKDK (branched chain keto acid dehydrogenase kinase)
- KIT (KIT proto-oncogene, receptor tyrosine kinase)
- ADAM12 (ADAM metallopeptidase domain 12)
- CXCR5 (C-X-C motif chemokine receptor 5)
- ZP2 (zona pellucida glycoprotein 2)
- TUBB6 (tubulin beta 6 class V)
- DNASE1L3 (deoxyribonuclease 1L3)
- CHD7 (chromodomain helicase DNA binding protein 7)
- CYB561D2 (cytochrome b561 family member D2)
- DMD (dystrophin)
- HOXB8 (homeobox B8)
- ALOX5AP (arachidonate 5-lipoxygenase activating protein)
- MATCAP2 (microtubule associated tyrosine carboxypeptidase 2)
- PLEKHH3 (pleckstrin homology, MyTH4 and FERM domain containing H3)
- IQCK (IQ motif containing K)
- NTRK2 (neurotrophic receptor tyrosine kinase 2)
- NRF1 (nuclear respiratory factor 1)
- MVB12B (multivesicular body subunit 12B)
- CDKN2D (cyclin dependent kinase inhibitor 2D)
- ALDH4A1 (aldehyde dehydrogenase 4 family member A1)
- PTPA (protein phosphatase 2 phosphatase activator)
- GATA3 (GATA binding protein 3)
- FAM50A (family with sequence similarity 50 member A)
- ITGAV (integrin subunit alpha V)
- CCL17 (C-C motif chemokine ligand 17)
- ATP6V0A1 (ATPase H+ transporting V0 subunit a1)
- CD7 (CD7 molecule)
- PTGDR (prostaglandin D2 receptor)
- FASTKD1 (FASTK mitochondrial RNA regulator 1)
- RASGRP2 (RAS guanyl releasing protein 2)
- ALG8 (ALG8 alpha-1,3-glucosyltransferase)
- JMJD7 (jumonji domain containing 7)
- EIF3M (eukaryotic translation initiation factor 3 subunit M)
- SNHG32 (small nucleolar RNA host gene 32)
- RNMT (RNA guanine-7 methyltransferase)
- KIAA0894
- KLHL21 (kelch like family member 21)
- AP4E1 (adaptor related protein complex 4 subunit epsilon 1)
- TMEM109 (transmembrane protein 109)
- POLB (DNA polymerase beta)
- NALF2 (NALCN channel auxiliary factor 2)
- FOXM1 (forkhead box M1)
- PPWD1 (peptidylprolyl isomerase domain and WD repeat containing 1)
- CASP7 (caspase 7)
- SLC25A16 (solute carrier family 25 member 16)
- ID4 (inhibitor of DNA binding 4)
- FABP6 (fatty acid binding protein 6)
- TERF1 (telomeric repeat binding factor 1)
- WDR83OS (WD repeat domain 83 opposite strand)
- IFT81 (intraflagellar transport 81)
- APOC4 (apolipoprotein C4)
- C2 (complement C2)
- GDF3 (growth differentiation factor 3)
- EPRS1 (glutamyl-prolyl-tRNA synthetase 1)
- BMP3 (bone morphogenetic protein 3)
- ERAL1 (Era like 12S mitochondrial rRNA chaperone 1)
- URI1 (URI1 prefoldin like chaperone)
- SPICE1 (spindle and centriole associated protein 1)
- TALDO1 (transaldolase 1)
- DDX47 (DEAD-box helicase 47)
- CALY (calcyon neuron specific vesicular protein)
- CAPRIN1 (cell cycle associated protein 1)
- KCND3 (potassium voltage-gated channel subfamily D member 3)
- EZR (ezrin)
- DDX31 (DEAD-box helicase 31)
- SMYD3 (SET and MYND domain containing 3)
- BDH2 (3-hydroxybutyrate dehydrogenase 2)
- PSMD8 (proteasome 26S subunit, non-ATPase 8)
- ANGEL2 (angel homolog 2)
- PPP2R5D (protein phosphatase 2 regulatory subunit B'delta)
- QPCT (glutaminyl-peptide cyclotransferase)
- CCDC30 (coiled-coil domain containing 30)
- COX16 (cytochrome c oxidase assembly factor COX16)
- CADM3 (cell adhesion molecule 3)
- INVS (inversin)
